Organism: Homo sapiens
Source: Harmonizome dataset Carcinogenome Chemical Perturbation Carcinogenicity Signatures
Set type: small molecule perturbation
Association: gene-small molecule perturbation associations by differential expression of gene following small molecule perturbation
Measurement: gene expression by L1000 assay

Increased expression (10):
- MCOLN1 (mucolipin TRP cation channel 1)
- STAP2 (signal transducing adaptor family member 2)
- GRWD1 (glutamate rich WD repeat containing 1)
- GSTZ1 (glutathione S-transferase zeta 1)
- SIGLEC1 (sialic acid binding Ig like lectin 1)
- CCL18 (C-C motif chemokine ligand 18)
- HS3ST2 (heparan sulfate-glucosamine 3-sulfotransferase 2)
- MRC1 (mannose receptor C-type 1)
- PCM1 (pericentriolar material 1)
- ST3GAL5 (ST3 beta-galactoside alpha-2,3-sialyltransferase 5)

Decreased expression (10):
PSME1, BIRC2, ANXA3, PPP2R5E, FEZ2, PRSS23, TRAPPC3, CXCR2, CX3CR1, TMEM123

Set: CRCGN015_MCF10A_48H:J21
simazine 11.34 um perturbation at 48 h in MCF10A (Carcinogenome)
